# CPD001 MCF7 6H-dobutamine hydrochloride-10.0

Organism: Homo sapiens
Source: Enrichr library LINCS L1000 Chem Pert
Set type: genes differentially expressed after treatment with a drug or compound
Resource: https://clue.io/

Up-regulated or higher (8):
SERPINE1, ARHGAP35, ELF5, ANKRA2, ASGR2, APOC4, CEP104, ASMT

Down-regulated or lower (38):
PCMT1, IL6ST, ADM, ADRA1A, CLCNKB, ADRB2, HTR5A, ESR1, CXCR3, ETF1, RAI14, MAPKAPK5, GRM2, ERGIC3, ATP2B2, CASP2, CHEK1, FMO2, METRN, CSTF1, TMCO1, HAVCR1, FERMT2, WEE1, LSR,
DDX28, DDX31, BMAL1, DLEC1, DUSP3, TICAM1, CD81, CDK10, CD7, NALF2, GNG5, HNRNPA3, ABCA1
